MGS1040 Murine C2C12 myotube 3d diff PGC1a expression v control GSE42299
Mus musculus, Enrichr library SysMyo Muscle Gene Sets

Study: GSE42299
Set type: genes differentially expressed in disease samples or models against controls
Resource: http://sys-myo.rhcloud.com/

Down-regulated or lower (56):
Ablim3 Actc1 Armcx4 Bex1 Bhlhb9 C1qtnf3 Cap2 Casq1 Casq2 Cavin4 Cd28 Chrnd Cryab Csrp3 Dhrs7c Egln3 Fgf21 Fst Galnt6 Galnt7 Gpsm2 Hsp25-ps1 Hspa1b Hsph1 Igfbp5
Klhl41 Lmo7 Lmod3 Lonrf1 Morc3 Mss51 Mybpc2 Myh3 Myot Myoz2 Nudt4 Pdlim3 Peg3 Pltp Prepl Psmd1 Reep1 Rell1 Sap30 Slc44a2 Slc44a4 Socs6 Stmn2 Tcap Tceal7
Tgm2 Tnni2 Trim63 Tspan13 Unc45b Zfp275
